Gene list: SIK3 knockdown 96h A549
Species: Homo sapiens
Database: Enrichr library L1000 Kinase and GPCR Perturbations
Set type: genes differentially expressed after knockdown, knockout, mutation or overexpression of the named gene
Resource: https://clue.io/

Up-regulated or higher (300):
ABCD1, ABL2, ACO2, ACSBG2, ACTR5, ADAM3A, ADAM5, ADAMTS12, ADRA2C, AGRP, ANKRD26, AP1S1, AP3D1, AP3S1, APIP, AQP2, AREG, ARHGEF15, ARHGEF17, ASB8, ASIC2, ATG101, ATP5F1D, ATP8B3, AVPR1A,
AZI2, BMPR2, BRIX1, BTF3P11, C19orf73, CACNG2, CADM3, CAMK2A, CCDC40, CCL25, CCR4, CCR8, CD2BP2, CD68, CD80, CDADC1, CDKN1A, CDV3, CEACAM21, CEP290, CEP41, CFAP74, CHAT, CHST4, CIITA,
CLTCL1, CMTR1, CNOT4, CNTFR, COA4, COX10, COX5A, CRACDL, CREM, CRTAC1, CSNK1G1, CTLA4, CYSLTR1, DAPP1, DDX6, DENND6B, DGCR6L, DIAPH2-AS1, DISC1, DLL3, DRD5, DSG2, ECSIT, EDNRA, EEF2,
EFNB1, EFR3B, EIF4E2, ELK4, ELL, ELOVL5, EPB41L4A, EPN2, EPS15L1, ERC1, ERN1, EWSR1, EXTL3, F11R, FAM90A1, FARS2, FASN, FASTKD4, FBXL18, FBXL7, FKBP4, FSTL4, G6PC2, GDI1, GDNF,
GH2, GKN1, GNB3, GP6, GPATCH2L, GPR37L1, GPR63, GRIK5, H6PD, HAMP, HAUS2, HECW1, HEG1, HNRNPF, HNRNPK, HOXA6, HSD3B2, HTR3B, HTR4, HTR7, HUS1, HYAL1, IARS1, IDS, IFNA10,
IFNA7, IGSF9B, IL2RG, INHA, ISG15, ITSN1, IVD, KCNQ3, KCNS1, KIF25-AS1, KIR2DS3, KIR2DS4, KIR3DL3, KLHL4, KLRC4, KLRG1, LAMA4, LDOC1, LILRA5, LLGL1, LMX1B, LOC100130741, LOC100134713, LOC100272228, LOC100287387,
LOC202181, LZTS1, MAP2K7, MAPK7, MASP1, MC1R, MC3R, MCOLN1, MECOM, MED22, MGC2752, MIA3, MIER2, MLXIP, MMP24, MORC2, MRPS12, MRPS18A, MRS2, MRTFA, MTIF2, MTNR1A, MTOR, MTRF1L, MUM1,
MYH7, NCDN, NDUFA7, NDUFAF4, NDUFV2, NEUROD6, NGDN, NOP14-AS1, NPFF, NPY6RP, NR2F6, NR6A1, NRIP2, OR12D2, OR2B2, OR52A1, OR7C1, ORC1, OSBPL10, OSM, PAAF1, PACC1, PAPPA2, PAX3, PAX7,
PCDHA2, PCDHB1, PDE12, PDE4C, PDE8B, PDHX, PDX1, PLA2G10, PLA2G1B, PLEKHA6, PLEKHG3, PODNL1, POLR1B, PPRC1, PRAMEF10, PRAMEF11, PRAMEF12, PRLH, PRMT2IP, PRPSAP2, PRR34, PTPRD, PTPRU, R3HCC1L, RAB6B,
RAD54L2, RAG2, RARS1, RASGRF1, RIOK3, RIPK1, RNF8, RPUSD2, S100A5, SAMD4A, SATB1, SCNN1A, SDF2L1, SEZ6L, SFRP5, SGK1, SHC3, SHH, SLC10A2, SLC17A7, SLC35E1, SLC39A9, SMAD3, SMG7, SNX10,
SPAG8, SPTB, STON1, TAF1C, TAF9, TAS2R14, TAS2R3, TBX10, TEX13B, TEX15, THPO, TM9SF4, TMEM115, TMEM187, TMEM74B, TNIP3, TOM1L2, TPI1, TRHR, TRIM21, TRPC2, TRPM1, TSNAXIP1, TTLL5, TXNIP,
UBTD1, ULBP1, ULK2, UNC13A, UPK2, URB2, USP22, USP46, VASH1, VAX2, VENTX, WHRN, YIPF4, ZBTB18, ZBTB22, ZBTB40, ZC3H7B, ZKSCAN3, ZKSCAN5, ZKSCAN8, ZNF205-AS1, ZNF609, ZNF613, ZNF768, ZNF778

Down-regulated or lower (300):
HCFC1 PNMA2 MEP1A SMC1A HADH ACSM1 MLX HERC3 CENPT CNOT9 RBX1 CCDC33 TRAPPC3 LEPR ADAP1 SLC25A12 PPIB PAPSS2 GRIP2 CHRD USP39 PNPLA2 PF4V1 VPS26C CDKN2C
CCDC85B NSMAF TUBA8 SYT5 LRRFIP2 SSTR1 ZNF45 RAN CELSR3 PC TIMM23 CLUHP3 CENPO BIRC5 SPTBN2 PRKY BAZ2A CCDC93 SRRM1 TCF15 COL17A1 OR2S2 POLR2D RPL14 GRAP2
CLEC4M GNAT1 APOL6 HNRNPDL PDE6G HLCS IL22RA1 BMPR1A STRA6 POMT1 FAP PGGT1B GJC2 ELOVL1 CAPN1 APTX TIMELESS STUB1 SOAT2 RAB3IL1 F12 CCDC9 DYRK1A UCHL1 NSL1
PCDH1 COX8A ADRB3 SEL1L WDR43 OR10H3 TNKS INCENP OSBPL3 SPTBN1 FH ARHGAP10 KIF18A ROM1 CTAG2 KRT2 AKR1B1 ATP8A2 SLC25A37 MGC4859 SARAF MTNR1B PPL PDSS1 TRMU
UBR7 LFNG ABCA12 PAK4 RRP12 IL23A JPH2 FBXL8 ARL2 ZNF408 MAB21L4 STK11 ACVR1B NR1H2 PRM2 VBP1 SLC37A4 LOC100129648 POU4F2 EXOSC1 PPIEL ATP6V0A4 PGAP6 LMO7 NUTF2
UMPS CACNA1H PLD2 MLH1 TFEB GMCL1 SP3 GALR2 KREMEN2 MNMIP1 CCDC28A CAB39 MLST8 GTF2H1 LY9 RENBP TBC1D22B RBBP4 ASPH ZNF355P SLC35B1 NIF3L1 KIF24 LRAT GAA
LUC7L CPLX2 PIGK RECQL4 XRCC5 PLA2G3 HDGF SON CKAP5 PPP3R1 ATP2A1 UBA7 RBM34 DPYSL2 ZMYM4 XPO1 PEPD ZCCHC4 DMWD SLC25A40 FOXB1 HOXB8 KCNC2 KCNN1 ATP5ME
MTHFS ABHD14A EIF2B1 NUBP2 FAIM2 ACTL7A ATMIN HSD17B14 STARD8 SEPHS1 DIO2 ANGPTL8 HAPLN2 FTSJ1 ZNF234 PTGES AARS1 TYMS TIAM2 LANCL2 PRSS53 CLCC1 NPHP4 TGS1 ABHD10
CT55 CHST11 BMPR1B POU6F1 LYZL6 TOR1A GPR132 PFN1 ENOPH1 LHX5 PFKFB3 ITGB5 GABPB1 DIMT1 FAM110D VAC14 NT5M TAFAZZIN AVPR1B MAP6D1 MED27 IQGAP1 SRSF7 ALDH8A1 RNF141
JAK3 RABL3 ATP6AP1 KCND2 RCE1 VPS28 GTF2A1 SNRNP27 KRTAP5-9 AHCTF1 TRAF2 SYT1 TLK1 PHKA1 TBXAS1 CCNT2 SAA3P SNX19 LOC399904 PARP6 RPL39 EXOSC4 STAT5A DDAH1 TIAM1
MIR622 FKBP14 RASGRP2 ABCC6 TF AHCYL1 RNF126 ABCA7 SYNE1 KDM2A DBR1 EIF4G2 CENPS NHERF4 ANXA7 CUL4A KIF20B ZWINT CDH20 BORA EVPL HYI NCBP1 TIA1 KIF18B
DR1 ADM EXO1 NDUFA2 KCNA6 GNRH2 UBN1 PIDD1 PAK2 MRE11 HRH3 TRA2B H3-4 PLK4 TUBGCP5 IL36R ARPC5 CENPA CYP4F3 SRSF3 NME1 BBS7 BUB1 SLC2A1 NOC4L
